# A549 PD173074 10UM 24H

Organism: Homo sapiens
Source: Enrichr library Sciplex Drug Perturbation Signatures 2025
Set type: genes differentially expressed after treatment with a drug or compound
Resource: https://jaspar.elixir.no/

Up-regulated or higher (499):
ABCC1 ABHD2 ABHD3 ABLIM1 ABTB3 ACADVL ACER3 ACSL4 ACTG1 ACTN1 ACTN4 ADAM10 ADAR ADIPOR2 AFAP1 AFTPH AHCYL1 AHNAK2 AKAP10 AKAP13 AKAP8L AKR1B10 AKR1C1 AKR1C2 AKR1C3
ALDH1A1 ALDH3B1 ALG13 AMIGO2 ANKRD11 ANKRD52 ANKS1B ANO10 ANP32B ANXA1 ANXA2 AP1S3 APTX ARHGAP10 ARHGAP5 ARHGEF12 ARL6IP5 ARPC2 ARPC4-TTLL3 ASAP1 ASAP2 ASPM ATAD2 ATAD5 ATP11B
ATP8B1 ATRX AVEN BABAM2 BASP1 BAZ1A BAZ1B BAZ2B BBX BCAR3 BLTP3B BLVRB BMPR2 CADM2 CAMK2D CAND1 CANT1 CAPZA1 CASK CBR1 CCDC47 CCDC88A CCND1 CCNI CD44
CD58 CD59 CDC42 CDC42BPB CDIN1 CEACAM6 CELF1 CENPB CENPP CEP152 CERS6 CFDP1 CHKA CKAP4 CLPX CLSPN CNOT1 CNTRL COA1 COBLL1 CORO1C CPLX2 CPPED1 CRTAP CST3
CTNNA1 CTSD CTSL CUL5 CXXC1 CYRIB DCAF12 DDX17 DENND4C DENND5B DHCR24 DHCR7 DIAPH3 DIP2B DIP2C DNA2 DNAJC22 DNM1L DSPP DST DSTN DYM DYNC1H1 DYNC1LI2 DYNC2H1
ECH1 EDN1 EEA1 EEF1D EGFL7 EIF3H EIF4B EIF4G2 ELOVL6 ENO1 EP300 EP400 EPB41 EPRS1 ERBIN ERCC8 ETV6 EXOC5 EXT1 EZH1 FADS2 FASN FAT1 FAU FBXL2
FDFT1 FDPS FGD4 FGF13 FLNA FLNB FLVCR1 FMNL2 FRAS1 FSTL3 FTH1 FTL G3BP1 GALK2 GALNT15 GAN GAPDH GART GCLC GCLM GGA2 GIGYF2 GNAQ GNAS GNPDA1
GPC1 GPR39 GPS1 GPS2 GPX2 GSK3B GSTP1 GTF2H3 GTF3C1 GTF3C3 HCFC1 HDAC4 HDAC8 HDLBP HERC4 HMGCR HMGCS1 HNRNPD HNRNPR HOOK3 HORMAD1 HS1BP3 HSCB HSD17B14 HSP90AA1
HSPA4 HSPH1 HUWE1 IDH2 IDI1 IGF2BP2 IGF2R INSIG1 IPO9 IQGAP1 ITM2B ITPKC ITPRIPL2 JAZF1 JMJD1C KANK1 KATNBL1 KDM3B KDM6A KIAA0319 KIF21A KMT2A KMT2D KPNA1 KPNA3
KRT18 KRT7 KRT8 KTN1 LAMP1 LAMTOR1 LARGE1 LARP1 LASP1 LATS2 LGALS3BP LGR4 LITAF LMBR1 LMNB2 LMO7 LOC112694756 LRP8 LRPPRC LRRC58 LRRFIP1 LUZP1 LYN M6PR MAGI3
MANBA MAP1B MAP3K5 MAP4 MAP7 MAST4 MAVS MCM4 MCTP1 MECP2 MEGF9 MEIS2 MESD MFSD12 MGST1 MGST3 MIB1 MICAL3 MICU1 MIS18BP1 MISP MLPH MMS22L MON2 MORC4
MPST MRFAP1 MRPL20 MRPS34 MSI2 MSMO1 MTA3 MUSK MVD MYBL2 MYO1B NAA50 NAP1L1 NCAPD2 NCKAP1 NDUFA1 NDUFS4 NME1 NOLC1 NOP58 NR6A1 NRCAM NTPCR NUDT19 NUFIP2
OGDH OSBPL8 OSBPL9 P4HB PABPC1 PAIP1 PBX1 PCCA PCSK5 PCYOX1 PCYT2 PDE4B PERP PHC3 PIAS2 PIK3C2A PIP4K2A PLEKHA6 PLSCR4 POLR2A PON3 PPM1H PRKAG2 PRKD1 PRPF40A
PRPSAP2 PRRC2C PRXL2A PSMB1 PSMD11 PSMD14 PSMD8 PSMG2 PSPH PTEN PTGES2 PTGS2 PTMA PTMS PTPN3 PVR PYGB RAB11FIP1 RAB3B RACK1 RAD21 RAD23A RAI14 RANGAP1 RARB
RASSF3 RASSF8 RDH11 RECQL RFX7 RNASEK RNF103-CHMP3 RNF121 RNF130 RNF216 RNF217 RNPS1 RPL12 RPL19 RPL23 RPL23A RPL29 RPL30 RPL31 RPL36 RPLP0 RPLP1 RPLP2 RPS11 RPS16
RPS18 RPS2 RPS23 RPS25 RPS27A RPS29 RPS3 RPS4X RPS5 RPS8 RPTOR RSL24D1 RSRC1 RTN4RL2 RUSC2 RYK S100A4 S100A6 SAMD12 SASH1 SBNO1 SCAP SCD SCO1 SERGEF
SERTAD2 SETD2 SH3D19 SH3PXD2B SLC2A6 SLC31A1 SLC38A10 SLC3A2 SLC40A1 SLC7A11 SLF2 SLK SLX4IP SMARCC2 SMC3 SMG1 SMURF2 SNX17 SORT1 SPTBN1 SQLE SQSTM1 SREBF2 SRFBP1 SRPK1
SSX2IP ST3GAL2 STAG2 STAT1 STX8 SYNE2 TAGLN2 TALDO1 TANC2 THEM4 THOC1 TJP1 TKT TLK1 TLN2 TMCC1 TMEM117 TMEM131 TMEM131L TMEM248 TMEM97 TMOD3 TMTC3 TNFAIP8 TOR1AIP2
TPD52 TPGS2 TPI1 TRAK1 TRAPPC9 TRIB3 TRPM7 TTC3 TTC7B TUBA1A TUBA1B TUBB TUBB4B TUBGCP5 TUSC3 TXN2 TXNRD1 UBE2R2 UBL4A UBN1 UCHL1 UIMC1 UQCC1 USP1 USP22
USP54 UTY VIM VPS13B VPS13C VPS72 VRK2 WAPL WDR33 WDR62 WIPF2 WNT7B WWOX XPO1 XRCC2 YARS1 YWHAB ZFAND5 ZFAND6 ZFHX3 ZFR ZNF217 ZNF526 ZNHIT6

Down-regulated or lower (500):
UBASH3B, RORA, FAM120B, PDE4D, TTC7A, HNRNPH1, PAFAH1B1, TARBP1, CCT4, IQGAP2, ATE1, KHDRBS1, ADGRG6, RNF138, GMDS, FAM168A, EIF3E, SPICE1, SLC38A2, ENAH, ZKSCAN1, SART1, GBE1, FBXO28, TAOK1,
RPAP2, TMEM120B, MRTFA, R3HDM1, SLC35D2, SYAP1, TAF15, SNX14, WWP1, SIN3A, CACNA1D, PIP5K1A, BCAS3, NCOA3, GGNBP2, HSDL2, YWHAG, TMBIM6, KCMF1, HSPA5, SLC39A11, LRMDA, PLA2G4A, CCND3, MOGS,
THSD7A, METTL16, RNF149, CPNE4, RAB10, NPLOC4, MYO1E, ZMYM2, FBXW8, PHKA2, MAP2K3, PITPNC1, SKA2, UNC13A, KLHDC10, FAM222B, NUDCD3, HNF1A, CP, GRAMD1A, PTPRK, PDE1C, MTIF2, PSMC4, PAN3,
ITGA3, SRRM2, CUX1, PCNX2, RNASE12, MAP2K4, RBM14-RBM4, FYCO1, HNRNPM, AGR2, MBD5, SIK2, CNNM1, ACIN1, RHPN2, RBBP8, SLC41A2, TMED10, PTPN12, TMX2, MEIS3, WWTR1, KYNU, SEC11A, TNRC6B,
VCL, MIA3, MEF2A, CSGALNACT1, RBM47, AZIN1, CRLF3, TM4SF4, UBXN4, NUMB, KANSL1, PER2, PTPRS, PALS1, ADGRE5, KHDC4, H3-3B, ASXL1, CD55, CRIM1, FOXRED1, CNTN1, PTPRG, IL6ST, SPSB1,
ZNF638, MBTPS1, MED13, SERPINE1, PTPRM, UBE3C, TASOR2, ARID4B, INVS, FNDC3B, PYGO1, NFIA, NOL10, NCKAP5, EML2, PIK3C2B, PDE3A, YAP1, CNTNAP3B, CYP24A1, CD38, ZNF609, CKAP5, ZNF148, PIAS1,
ADPGK, PRKCA, UNC13B, UACA, PUS7L, ERGIC1, EPC2, PTPN4, MYOF, SEMA4B, BZW2, SMIM14, PON2, TBX18, UBR4, DPP8, RAP1B, POM121C, GPAT3, NRF1, CFAP44, RB1CC1, DDX46, HACD2, CHD6,
FRMD3, SELENOI, RIC8B, PREPL, LDHA, PHB1, NAMPT, USP24, STAT5B, PDE8A, GPRC5A, TNS4, VAPA, NCOA6, USP15, FHIT, TPCN1, MCU, MAP3K14, GNE, MORF4L2, UTRN, AGAP1, ANK3, EZR,
IMMP2L, KCNT2, SF3A3, SLC23A1, SIPA1L3, ZNF106, PARVA, PPP2R5E, FILIP1, PPA2, PCGF6, ZFAND3, POLA1, CEP55, GRAMD1B, BICDL1, SUCO, MYADM, CANX, GATAD2B, PDXDC1, TACC2, ZNF146, CLIP2, HMMR,
MUC5AC, POLG2, PAQR5, FN1, BMPR1B, LRP6, DDHD1, VPS13A, ATG7, COP1, SAE1, PDHX, SEC24D, SHLD1, PDAP1, SPATS2, ZBTB38, ERRFI1, NSMCE1, ATXN3, ASPH, ATXN2, TFPI, PDLIM5, URI1,
COL4A5, NUMA1, COX8A, SENP6, CEP89, PI4KA, ZMPSTE24, FGA, DAPK1, IGFBP4, PTK2, DNAJC1, CDC42BPA, MITF, BIRC6, FGD6, PAPPA, MYO18A, ABTB2, ZNF280C, TSG101, OPHN1, PCDHB16, ASH1L, AKR1B1,
VMP1, MPRIP, IL13RA1, ARID1B, CNOT2, TBC1D5, CACNA2D1, WWC1, DDX52, CHN1, APP, VPS51, TPM4, HERC1, AAK1, TRIM33, HEATR5B, NBEAL1, AKT3, PNPLA8, MACROD2, OS9, RNF38, APPBP2, FEZ2,
IGFBP3, CLDN2, TGFBR3, GTF2F2, KMT2C, IGSF11, QPCTL, DOCK5, RSF1, TUT4, SEZ6L2, RNF145, SFPQ, KRT81, RRBP1, MED13L, MTPN, RGS3, GCNT2, KMT2E, PHF3, YIPF4, NEBL, FGB, SMARCC1,
TAF1B, ARIH1, PDE10A, KLHL8, SPIDR, CTNND1, APBB2, PRKCSH, RHOBTB1, RARRES1, NT5C2, SMC1A, RHOA, XXYLT1, NUP88, FBXL20, THOC2, MDM2, LMNA, CDKAL1, C5, EHBP1, SLC39A10, GTF2I, NR4A2,
CADM1, LIMCH1, RBM39, NUP160, PPCDC, STK24, STOM, DIS3L2, DYNC2I1, CSNK2A2, NRG1, AOPEP, PRPF3, POLR1B, NKTR, UBQLN1, ACBD3, TBL1X, IGF2BP3, KSR1, FOXK2, MUC5B, TSEN2, PTPRF, LAMC1,
FOXP1, NR3C1, FOXK1, RNASE1, GOLGA4, CREBBP, RBFOX2, RARS1, NRP1, HGD, PHLDB2, LUC7L, ALPK2, PRPF38B, NTN4, OLA1, ABCC3, GSPT1, MPZL1, IRS2, MKLN1, MALT1, SETD5, UBA2, ECI1,
UNC5D, FCGBP, NBEA, IFT74, CNNM2, CLDN1, ACSL3, ROBO1, FGG, LRIF1, QKI, ARHGAP26, RBM6, TBC1D8, PLPP1, EEIG1, RPL18, SEMA3C, RIN2, NCOR2, LPGAT1, HM13, LONP2, MTUS1, DNAJC5,
XPO7, EGFR, RC3H2, BCL2L13, NCOA1, ABCC4, EFNA5, JARID2, EVA1C, NCOA7, ZNF280D, TOR1AIP1, SPATA7, COPB1, NRIP1, SLC39A9, N4BP2L2, DENND1A, LRP1B, IRF2BPL, ZBTB20, TGFBR2, IGF1R, ALDH3A1, DGKD,
PCED1B, CARS1, RNF19A, USP3, TTC28, RAP1GAP2, ZCCHC7, BAIAP2L1, MRTFB, ERC2, SUCLG2, RTTN, FAF2, AK1, NEK9, FAM107B, USP53, MAML3, ANXA4, LSM8, TPR, UEVLD, RRP12, BCL2L1, SINHCAF,
RICTOR, FBXO42, RPS6KC1, DSCAM, DYNC2LI1, YWHAQ, HSP90B1, ELL2, ZNF655, PTGR1, PSME4, CDC27, SCMH1, SMC6, COG5, ASCC3, SNX5, GABRB3, ST6GAL2, AHI1, ZNRF3, FSTL4, HIP1, PKN1, FGFR1
